Organism: Mus musculus
Source: Enrichr library HDSigDB Mouse 2021
Set type: gene signatures collected for Huntington's disease research
Resource: https://www.hdinhd.org/

Genes (1347):
Slc2a13, Tigd2, Bzw1, Pdxk, Dlg4, St8sia3, Cdc34, Tex2, Arpc5l, Cdh9, Hapln1, Rgs9, Camkk1, Pmepa1, Sbk1, Mphosph8, Fam163b, Hipk4, Gclc, Nedd4l, Bhlhe41, Ago4, Ppp2r5d, Eno1b, Rnf103,
Slc4a11, Tpt1, Ctxn1, Slc22a8, Bag4, Atxn1, Mmd2, Tpm2, B3gnt2, Tmprss6, Pnrc1, Sh3bp1, Rps6ka4, Lpcat4, Hvcn1, Sort1, Aggf1, C2cd2l, Vcf1, Srpx, Pofut4, Fgf11, Angptl2, Nudc, Stk32a,
Gnao1, Ccdc149, Hey1, Fam167a, Rgs2, Plekhg4, Hbegf, Ttl, Bcl2, Pphln1, Necab1, Lrrc3b, Mknk2, Hebp1, Mrps14, Dgat2l6, Slc1a1, Chmp3, Polr2c, Clvs1, Sem1, Lrrc32, Ppp2r2c, Esco2, St13,
Mapkap1, Blvrb, Deptor, Rab5c, Mcub, E2f6, Usp28, Rnf166, Foxn2, Gas2l2, Cfap126, Kctd16, Il2rb, Cript, Cdk17, Ppp2ca, Dek, Arhgap20, Snx25, Iqub, Frat2, Mien1, Cnr1, Ppm1k, Ube2b,
Cystm1, Git1, Mrps21, Ddx50, Evl, Prkcb, Syt12, Tppp, Ppp3ca, Cep104, Frrs1l, Lrrc74b, Ldlrad4, Ap2b1, Chtf8, Bmpr1a, Mbd3, Arf4, C4b, Lingo3, Rasgrp1, Stc1, Odad3, Necab2, Lrrc10b,
Rps19, Shc2, Ube2a, Lrrc49, Ppp1r1b, Rcan2, Pptc7, Sla2, Ywhaz, Opa1, Slx4ip, Mhrt, Riox1, Glrx2, Atp6v1e1, Spock3, Cacnb1, Kcnq2, Dnai2, Ccm2, Fblim1, Tnfrsf25, Sh3bgrl3, Grin2b, Sorcs2,
Nhsl2, Ttll3, Myo5b, Hnrnpu, Cacnb3, Dmkn, Kcnk1, Cdc25b, Psip1, Ubtf, Crocc, Bcr, Id4, Sfrp5, Fastkd5, Zbtb8a, Glul, Tmem121b, Hnrnph3, Cldn12, Stard10, Ndfip2, Dapk3, Smg5, Tesc,
Jade2, Camkv, Acap1, Peli2, Gabbr1, Rapgef2, Npy2r, Nol4, Fam168b, Gzf1, Tekt1, Id3, Ctnna1, Akt2, Oxgr1, Naa50, Wipf3, Gpbp1, Ptma, Plcb1, Slc25a25, Ppa2, Actn2, Rbm34, Mapk6,
Dhrs3, Grm4, Pgrmc2, Tmod1, Rgs7bp, Tcf7, Stim2, Ldhb, Nrep, Tpst2, Drd2, Rgs7, Rasd2, Nxn, Mcfd2, Map6d1, Hrh3, Kyat3, Creg2, Atp6v1c2, Abi3bp, Hmgcs1, Cnot7, Ccn4, Crym,
Gpr83, Hpf1, P4hb, Rabep1, Cry1, Cyp46a1, Rps28, Itfg1, Hmgcr, Grm5, Chgb, Epop, Cnbp, Sfxn1, Atp2b1, Rnf149, Sik3, Vamp8, Sertad1, Dazap2, Cyfip2, Cep126, Dnah1, Nr1d1, Arl6,
Insig2, Actg1, Ubac1, Prkcz, Actr3b, Slc9a5, Eloc, Vps26b, Lct, Cdk5r1, Actr8, Fbxl16, Hipk1, Ttll11, Oxct1, Comt, Isyna1, Dip2c, Trim9, Sesn3, Garem1, Ttc19, Crip2, Sel1l, Egr4,
Acy1, Inf2, Hdgf, Mxi1, Usp15, Spire1, Zc3h12c, Pum3, Dmtn, Prkd1, Hnrnpa1, Cwc22rt1, Nebl, Krt222, Ajap1, Mafa, Epc2, Atg14, Kdm4b, Fut9, Kcnd2, Sntg2, Mxd3, Ube2g1, Samd15,
Crybg3, Gnl1, S100a10, Akap5, Lyrm4, Atp2a2, Pcsk2, Rpl30, Nap1l1, Scrn1, Shisa2, Ddost, Septin7, Spred2, Ppil4, Scamp1, Rpl31, Eif4enif1, Spry2, Acvr1c, Aimp1, Nus1, Plppr5, Mink1, Senp3,
Itga9, Cep83, Ppp1cb, Rnf7, Nin, Tspyl5, Rpusd1, Vcan, Ift57, Coro2a, Rpl27a, Inpp5j, Itpa, Tlnrd1, Tmem164, Fis1, Dnpep, Pou3f1, Ergic1, Ttc8, Cacng3, Ptcd1, Camk2b, Armc9, Pou3f3,
Fam171b, Melk, Snw1, Kcnab1, Eftud2, Homer1, Kcna4, Coch, Ddn, Vps37b, Acvrl1, Nwd2, Dguok, Grm3, Wdr18, Kcnj13, Kcnn3, Bnip3, Hmgn2, Dusp1, Syndig1l, Thsd7a, Wnt7a, Cap2, Dpf1,
Hrk, Orc4, Pcdh17, Gamt, Epyc, Ifitm1, Insig1, Rbck1, Pld5, Rilp, Nptn, Ano3, Fam184b, Adcy5, Pxdn, Ppp1r12c, Kcnh4, Elmod1, Calml4, Cipc, C1galt1c1, Zbtb46, Cebpz, Wnt4, Arel1,
Rnf185, Drosha, Ctdnep1, Arhgap19, St6galnac5, Fkbp2, Rin1, Foxk2, Gpr6, Ass1, Sptbn2, Avpi1, Ptms, Kdm3a, Them6, Arpc2, Hsp90b1, Srpk1, Sh2d5, Dnajb4, Capza2, Plk5, Usp32, Ptk2b, Gabrd,
Thsd4, Azi2, Kcnk2, Ccnd2, Ppp4r4, Psd, Impg1, Reep1, Mrps30, Mal2, Nxph1, Prmt8, Cog4, Mttp, Dcaf17, Prkag2, Sorbs2, Elmo1, Fam20b, Hdlbp, Smarcd3, Med29, Hmgn1, Slc39a10, Jak2,
Gpd1, Lsm14b, Itgb1bp1, Cyp2r1, Ubqln4, Ube2g2, Dnajc10, Zswim5, Tead3, Hdac11, Tbc1d20, Odf4, Kif5c, Nckap1, Dynll1, Mprip, Acvr1, Fhad1, Ccdc92b, Rasgef1a, Pias2, Gpr139, Ptchd4, Dab1, Hs2st1,
Rhobtb2, Cited4, Ppp1cc, Rps23, Pitpnm2, Mapk4, Egr1, Rrm2, Farp2, Sh3rf2, Kbtbd11, Cacng1, Clec12a, Vhl, Nrarp, Svil, Capsl, Pomc, Kcns1, Tab3, Cfap20, Ssbp4, Prdx6, Klf16, Rgs4,
Nrsn1, Bank1, Rasl11b, Septin5, Phactr1, Zbtb10, Psmc5, Sgip1, Arg2, Zswim4, Gnb5, Rgcc, Kpnb1, Inhba, Clip4, Atp1a1, Pop1, Mia2, Kcnip2, Mas1, St8sia2, Xrra1, Aldoc, Lrrk2, Otub2,
Brcc3, Ap1s1, Bbs12, Scn4b, Paip2b, Trib3, Btaf1, Ntm, Sfn, Tmem114, Camk4, Vti1b, Bcl7b, Plk2, Spred1, Ndufs4, Stk38l, Mn1, Nampt, Dzip1l, Rnd2, Spg21, Coro2b, Rbfox1, Myo5c,
Itpr1, Gpr63, Ackr2, Frmd4b, Ttyh3, Jag1, Nt5dc2, Clspn, Galnt18, Diras2, Sbsn, Fam117a, Pde4b, Mrps33, Rxrb, Enc1, Fam110b, Larp7-ps, Fig4, Gpr26, Osbpl8, Lynx1, Ptp4a2, Cox7a2, Baz1a,
Ephx1, Aebp2, Chrna7, Amigo2, Map3k12, Tnfrsf4, Pradc1, Pcp4, Slmap, Pwwp2a, Scn2b, Arc, Hnrnpab, Sowahb, Btbd8, Plcl2, Osbpl9, Brdt, Ptpn7, Mei4, Nexn, Adra2c, Lin7b, Lmo2, Abcf1,
Ciao3, Rps6ka5, Zc3h7b, Upf2, Ptch2, Dclk1, Arhgap10, Zhx1, Emc3, Fads1, Efcc1, Ubl3, Myo7b, H2ax, Grid1, Rasgrp2, Gabra4, Dusp14, Myt1l, Mbd2, Dnajc7, Prdx5, Jakmip2, Foxg1, Rgs5,
Tpm1, N4bp3, Ppp1r1a, Bnipl, Nptx2, Mlf2, Lzts3, Trim37, Bag5, Ptges3l, Irf2bp2, Nr4a1, Fgfr1op2, Hspa4, Gpr146, Nip7, Ppp2r2a, Lsm14a, Slc6a6, Rps6kc1, Xpr1, Mapk1, Por, Dipk1a, Zbtb17,
Macrod2, Rbp4, Usp33, Tdrd7, Mgat5b, Cep128, Rprd1a, Ccno, Cpsf3, Kif17, Maco1, Fam241a, Slc39a2, Eif4e3, Asphd2, Ctnnd2, Pard3, Nat14, Elapor1, Gid4, Arf3, Caprin1, Ppl, Rapgefl1, Calm1,
Fosl1, Cutc, Sec14l1, Dglucy, Crebrf, Ralgps2, Ddah1, Tiam2, Hsd17b10, Tmed9, Klhl2, Inpp5a, Csnk1g2, Fam171a1, Bcl11b, Ndrg4, Pard6b, Malat1, Klf9, Tmem50b, Hes1, Mcur1, Acap3, Ppp1ca, Ramp1,
Sec14l3, Camk1d, Mkrn1, Lrrc73, Wdr86, Snca, Pou3f2, Smndc1, Cdc5lrt1, Slc39a4, Plk1, Septin11, Pias1, Rem2, Neu2, Ppm1a, Kctd1, Zswim6, Fgf14, Ppp1r37, Fancd2, Gstm2, Sdcbp, Tbc1d10a, Actr3,
Efna3, Ier5l, Dlgap3, Dsc3, Mllt1, Pdp1, Adam22, Umad1, Cttnbp2, Fmnl1, Rhot2, Slc4a4, Arpp19, Spata21, Selenoi, Gas7, Cap1, Slc25a33, Zmynd10, Gpcpd1, Braf, Tbc1d8, Nod2, Sgk3, C2cd3,
Eif5b, Slc22a3, Angel2, Rock2, Cracdl, Ssbp3, Dkk3, Eif5a, Taf7, Atp6v1h, Cyld, Msmo1, Jcad, Srm, Smim14, Gcc2, Pdcd6, Mdga2, Pde1b, Zmynd8, Dgkb, Slc8a3, Arr3, Rarb, P4ha1,
Atg101, Nudt3, Dbp, Etv5, Gipc2, B4galt2, Btbd10, Nlrp10, Cbr3, Tusc3, Ndel1, Nlgn1, Tmod2, Dcaf6, Cxcl12, Ccdc66, Med10, Frmd6, Ccng2, Dctn3, Unkl, Htr1b, Nfx1, Vrk1, Smarcd1,
Copg1, Rxrg, Ccdc81, Zfyve28, Gba2, Ace, Trank1, Socs5, Gpr137c, Fpgt, Foxo1, Ckb, Mrpl38, Pja2, Tcea1, Lrrtm3, Egr3, Stau2, Rnf144a, Tmem132b, Plxna2, Ggnbp2, Bloc1s1, Zbtb18, Dnai4,
Tmem64, Dnajc8, Cd55, Zdhhc14, Rab6b, Pip5k1a, Pank2, Ryr1, Hspa9, Mtcl1, Scrn3, Slc35d3, Tiparp, Ankrd35, Kazn, Prxl2b, Ier5, Smap2, Bod1, Kcnh5, Asb11, Smyd3, Pip4k2b, Rbbp7, Pfdn2,
Ddit4l, Tmem109, Kcnip3, Dusp6, Fancb, Pde10a, Zbtb34, Sytl5, Myo5a, Shank3, Srrt, Fosl2, Rmnd5b, H2az1, Josd1, Rsph1, Mpp2, Arl3, Pdzd2, Krt8, Dynlrb2, Mcrs1, Rasl10a, Kcnh3, Pmm1,
Pde7b, Gpr158, Ddx11, Mt3, Tagln, Nomo1, Yaf2, Myh7b, Bap1, Kctd17, Ido1, Prpf19, Srebf2, Rundc3a, Drc7, Pgbd5, Spin1, Spry3, Ndufb10, Mybl2, Rsph10b, Cdk2ap1rt, Bccip, Krt10, Hlf,
Lmo1, Foxp1, Arhgef4, Cep19, Caln1, Srf, Ppp2cb, Otulinl, Slc39a5, Etnk1, Emc8, Rgs20, Kdm7a, Ttyh1, Ghitm, Fbln5, Efhc1, Gnb2, Asb2, Brinp1, Stk32c, Slc25a23, Itpka, Ivns1abp, Pcp4l1,
Gpm6b, Stub1, Ppp1r16b, Rerg, Kcnb2, Usp2, Ndufs3, Psrc1, Gask1b, Drc12, Dmtf1, Slc8a2, Egr2, Nrp1, Abi2, Psmc1, Hpcal4, Gsr, Ralgapa2, Rgs14, Dusp18, Chrm4, Pcmt1, Cfap74, Calm2,
Arih2, Ext1, Meaf6, Rasgef1b, Esyt3, Arl15, Rragd, Ccr6, Agap3, Cnst, Wsb2, Ric8b, Nucleolin, Lrrc7, Wnt8b, Ints7, Ttc9, Hacd2, Thap7, Arhgef39, Gria3, Gsg1l, Nanos1, S100a3, Amh,
Fst, Cobl, Gcnt2, Anks1b, Gemin8, Lpar2, Rcn1, Rspo1, Thrb, Rnf8, Nck1, Ccdc80, Tmem14a, Samd1, Ypel2, Fam78a, Marchf4, Kcnq5, Gmeb2, Scn3a, Nup62, Smim7, Chst11, Htt, Gmpr,
Chn1, Phex, Arhgap1, Mtpn, U2af1l4, Ppm1f, Ap2a2, Rheb, Xxylt1, St3gal5, Ryk, Mgat4b, Mki67, C1qtnf12, Napa, Tmem38a, Myo18a, Fgf17, Cx3cl1, Ttc3, Acox1, Septin3, Traip, Pcmtd1, Pla2g5,
Armc1, Pin1rt1, Vps50, Arl1, Tmem47, Ffar3, Setd3, Klhl40, Piwil2, Khdrbs3, Smurf1, Pdpk1, Slc41a1, Igsf9, Ranbp2, Calm3, Rps6kl1, Pipox, Ccdc12, Ngef, Vat1l, Il17rc, Syndig1, Pum2, Abhd14a,
Akt3, Rmnd5a, Rtn4, Tafa5, Spint1, Bhlhe40, Aktip, Mdfic, Cacnb2, Spmap2, Rgs11, Ilrun, Epb41l5, Syt6, Tram1l1, Bnip5, Hras, Adcy9, Cacng4, Celf1, Rundc1, Iqgap2, Ankrd50, Sdhaf2, Fgf3,
Fn3k, Socs7, Prkce, Atf6, Nit2, Mat2b, Ptgds, Dok4, Dkk2, Myh7, Tpst1, Vdac1, Akap9, Plcxd1, Vmp1, Pak1ip1, Junb, Atad2, Tlk1, Meis2, Inppl1, Fnbp1l, Ap1ar, Tcaf1, Cinp,
Cacna1e, Agpat1, Ash1l, Tbc1d30, Ppp1r9a, Cebpa, Hpca, Rab8b, Tbc1d4, Prkci, Arid3b, Ptpn5, Slc26a5, Phyhip, Rhbdl3, Gnal, Tmem11, Cntnap3, Sub1, Rabl6, Gsdme, Suds3, Camkk2, Atp2b2, Nsun2,
Coxfa4, Trmt9b, Rgs10, Zdhhc13, Hecw2, Mrpl16, Wwc1, Ramacl, Npl, Sec14l2, Cfap300, Uxs1, Mkks, Tmbim4, Ube2q2, Il20ra, Senp2, Cdh11, Rab35, Auh, Celf2, Nhp2, Enpp5, Upb1, Rab15,
B3galt1, Ubqln1, Nrn1l, Atg12, Rd3, Dock4, Spata2l, Gpx6, Sbno1, Pld3, Prima1, Gnpat, Dlgap2, Mbnl2, Snap25, Gga2, Ciart, Mtch1, Strn, Itm2c, Ntrk3, Cdc123, Akirin2, Penk, Sbds,
Rab3ip, Eepd1, Syt16, Per3, Arhgap32, Mxd1, Spcs3, Rfx2, Shoc2, Asap1, Fkbp8, Atf2, Ippk, Flrt3, Ncoa7, Rala, Fxr2, Npas4, Gsk3b, Atl2, Pdia4, Ahcyl1, Naxd, Tpi1, Usp1,
Ism1, Cacna2d3, Kash5, Baiap2, Mapre2, Bbs9, Pacs1, Camk2n1, Crygn, Krt9, Phactr3, Spag7, Gas2l1, Brk1, Rab14, Ppm1d, Frmpd4, Vwa7, Npas2, Ssc5d, Itga5, Cdh8, Pwwp2b, Rfc5, Nfe2l1,
Abi1, Lrtm2, Msl1, Dnajc2, Abcc12, Ugp2, Mbd4, Lmtk2, Tmc4, Pde8b, Rps6ka2, Agfg2, Kcna5, St3gal2, Cop1, F5, Aldoa, Rap1gap, Abcd3, Shisa9, Nup35, Tead1, Arpp21, Rcc2, Bcs1l,
Msra, Insyn1, Pmpca, Eapp, Clptm1, Glce, Adora2a, Plpp6, Gripap1, Cdc6, Aff3, Pgr, Tomm20, Rnf6, Plb1, Rasl10b, Tmem263, Tmem200b, Aoah, Parp6, Tent2, Fndc9, Gatad1, Grik2, Raly,
Rpe, Cdk1, Inka2, Ocln, Pitpnm3, Shb, Cdk19, Syne1, Drd1, Brms1, Papola, Gpr88, Sema7a, Mrpl42, Scn7a, Rbm7, Inpp4a, Ube2k, Cbx3, H2az2, Sgtb, Nolc1, Ppp3r1, Tdrp, Kalrn,
Neto2, Pde2a, Ddx24, Dok5, Cct7, Polb, Kcnj4, Hnrnpul2, Arl4d, Ppp1r9b, Akap6, Chaf1b, Dym, Tuba4a, Rnf150, Chsy3, Oscar, Kif27, Pdzd4, Rab40b, Aebp1, Gstm7, Pgam2, Usp12, Cd72,
Tle6, Gtf2e2, Tef, Ovca2, Nsg1, Ebag9, Hmbs, Acat2, Hs3st3a1, Cd4, Itgbl1, Cntn5, Taf10, Mbtps1, Camk1g, Rnf145, Rngtt, Pkig, Sybu, Dpy19l3, Pitpnb, Pin4

Gene set: Down-regulated Genes In Striatum Of 6 Mon HD Q140 Mice Vs Q20 GSE78274
Study: GSE78274
